Gene list: Bcl9/9l Colon epithelium Knockout GSE60837
Species: Mus musculus
Database: Enrichr library RNA-Seq Disease Gene and Drug Signatures from GEO
Study: GSE60837
Set type: genes differentially expressed between conditions of a GEO RNA-seq study
Resource: http://www.ncbi.nlm.nih.gov/geo/

Up-regulated or higher (497):
Bkgd, Bltp1, Gvin5, Coxfa4l3, Abcb1a, Abcd3, Acat2, Acsl3, Acsl5, Acsm3, Actr2, Actr3, Adam10, Agps, Agr2, Ahcyl2, Aim2, Akr1b8, Akr1c12, Akr1c13, Akr1c19, Aldh1a1, Aldob, Amd1, Ang4,
Anxa1, Anxa4, Ap1ar, Ap1g1, Ap3m1, Arap2, Arcn1, Arf4, Arfgef1, Arhgap5, Arl1, Arl6ip1, Atl2, Atp11b, Atp13a3, Atp2a2, Atp2b1, Atp5pf, Atp6ap2, Atp8b1, Azin1, B2m, B4galt6, BC005537, Bcl2l14,
Bclaf1, Bfsp1, Bmpr1a, Bpnt2, Bzw1, C1galt1, Cab39, Calm1, Calm2, Calr, Calu, Camk2d, Canx, Cap1, Caprin1, Capza2, Casp1, Casp8, Ccdc71l, Ccl6, Ccn3, Ccna2, Ccnb1, Ccnd2, Ccng1,
Cd164, Cd24a, Cd2ap, Cdc42, Cdc50a, Cdh17, Cdk1, Ceacam1, Ceacam10, Cept1, Cers6, Cftr, Chgb, Chp1, Chuk, Ckap5, Clca1, Clca3b, Clca4a, Clca4b, Clcn3, Clk1, Clock, Clrn3, Cltc,
Cmpk1, Cnot1, Cnot6, Copa, Copb1, Copb2, Cpd, Cpeb4, Cpne3, Cpt1a, Csde1, Csnk1a1, Ctnnd1, Ctsc, Cyb5b, Cycs, Cyp2c55, Cyp2c65, Cyp3a13, Cyp51, Dbi, Ddah1, Ddx3x, Ddx3y, Ddx5,
Ddx60, Dek, Dhx15, Dhx9, Dnaja1, Dnajc10, Dram2, Dsc2, Dsg2, Dstn, Ect2, Edem3, Eea1, Eef1a1, Ehf, Eif2ak2, Eif2s2, Eif2s3y, Eif4a1, Eif4g2, Elovl5, Elovl6, Emp1, Eno1b, Entpd5,
Erbin, Ero1a, Esrp1, Esyt2, Etf1, Etfa, Etnk1, Fabp2, Fam135a, Far1, Fat1, Fdps, Fmr1, G3bp2, Galnt1, Galnt4, Galnt7, Gcc2, Gdi2, Gfpt1, Ghitm, Glrx, Glud1, Glul, Gm10053,
Hdac1-ps, Gm10182, Kpna2rt, Gm10259, Gm13394, Gm15500, Capza1-ps1, Gm5641, Gvin-ps3, Gmds, Gnai3, Gnb1, Golm1, Golph3, Golph3l, Gpsm2, Gpx2, Gsr, Gucy2c, H1f0, H2az1, Hba-a1, Hdlbp, Heph, Hif1a,
Hmgb1, Hmgb2, Hmgcs1, Hmgcs2, Hmmr, Hnrnpa1, Hnrnpa2b1, Hnrnpa3, Hnrnpab, Hnrnpdl, Hnrnpk, Hnrnpu, Hook1, Hprt1, Hsd17b12, Hsp90aa1, Hsp90b1, Hspa9, Hspd1, Idi1, Ifit1, Ifit2, Ipo7, Iqgap2, Ireb2,
Itfg1, Itga6, Itgb1, Jak2, Kdm5d, Khdc1a, Kif11, Kif5b, Kitl, Kpnb1, Kras, Krt20, Lamp2, Larp4, Lgals9, Lims1, Lpgat1, Lpo, Lrrc19, Ly6e, Ly6a, Lypla1, Mad2l1, Mal, Maoa,
Map2k4, Mapk1ip1l, Mapk6, Mat2a, Mbnl2, Mboat1, Mcl1, Me1, Mep1b, Mgam, Mgat4c, Mki67, Mlec, Mptx1, Msmo1, mt-Atp6, mt-Co1, mt-Co2, mt-Co3, mt-Cytb, mt-Nd1, mt-Nd2, mt-Nd3, mt-Nd4, mt-Nd4l,
Mtmr6, Mtpn, Mtus1, Muc2, Muc17, Muc4, Myo6, Myof, Naa50, Naip6, Nap1l1, Nars1, Ncapg, Nckap1, Ndufs1, Nedd4, Nfe2l2, Nipa2, Noct, Nox1, Ca1, Nsdhl, Nt5c3, Nucleolin, Nus1,
Nusap1, Oasl2, Odc1, Oga, P4hb, Pafah1b1, Pam, Pank3, Papss2, Parp12, Pde5a, Pdia3, Pdpk1, Pdxdc1, Pgk1, Pi4k2b, Picalm, Pik3c2a, Pkn2, Pla2g2a, Pla2g4c, Plet1, Plgrkt, Pls1, Pof1b,
Pon2, Pparg, Ppia, Ppp1cb, Ppp2ca, Ppp2cb, Ppp4r2, Prc1, Prdx1, Prkar2a, Prkci, Prom1, Psma1, Psma2, Psma3, Psma4, Psmd1, Psme4, Ptbp3, Pten, Ptma, Ptp4a2, Rab18, Rab1a, Rab2a,
Rab6a, Rad21, Ralgapb, Ranbp2, Rbbp7, Reep3, Reg3b, Reg3g, Reg4, Retnlb, Rfk, Rhoa, Riok3, Rmnd5a, Rnase4, Rnf128, Rnf141, Rnf213, Robo2, Rock2, Rp2, Rpl14-ps1, Rpl15-ps3, Rpl23a-ps3, Rpl3,
Rpl34-ps1, Rpl7, Rps12l1, Rps13-ps1, Rps2-ps10, Rps24, Rps6-ps4, Rps6ka3, Rrm1, Rsad2, Rtn3, S100a11, Sacm1l, Samd9l, Sat1, Sc5d, Scarb2, Scd1, Sdcbp, Sec24b, Selenot, Serinc3, Serp1, Serpinb5, Serpinb6a,
Setd5, Sf3b1, Sgpl1, Sh3bgrl, Sh3bgrl2, Skp1, Slc12a2, Slc16a1, Slc25a24, Slc26a2, Slc30a4, Slc35a1, Slc35a3, Slc6a14, Slfn4, Slk, Smarca5, Smc2, Smc4, Smg1, Soat1, Sppl2a, Sptlc2, Sptssb, Sqle,
Sri, Srsf1, Srsf3, Ssr3, Ssx2ip, Stag2, Stt3a, Sult1a1, Suz12, Sval1, Tab2, Taok1, Tax1bp1, Tbl1x, Tcp1, Tent5a, Tfcp2l1, Tgoln1, Tlcd3a, Tm9sf2, Tm9sf3, Tmed2, Tmed7, Tmem236, Tmem72,
Tmigd1, Tmpo, Tmprss2, Tmsb4x, Tnks2, Tnpo1, Top2a, Tor1aip2, Tpd52, Tpm4, Tpp2, Tpr, Trip12, Trp53inp2, Tspan13, Tspan3, Tspan8, Ttc39b, Ube2d3, Ugp2, Ugt1a7c, Ugt2b34, Uqcrb, Uqcrc2, Uqcrh,
Usf3, Usp47, Usp9x, Uty, Vapa, Vcp, Vdac2, Vps35, Vps4b, Wapl, Wdr26, Wfdc18, Wls, Xpo1, Yipf6, Yme1l1, Ywhab, Ywhah, Ywhaz, Zc3h15, Zdhhc20, Zfp91

Down-regulated or lower (499):
2900026A02Rik, Aacs, Aamp, Abat, AC149090, Acads, Aco2, Acp5, Actb, Actg1, Actn4, Actr1b, Adcy6, Adh1, Adipor1, Agpat1, Ahnak, Ak2, Ak3, Akr1a1, Akt1, Aldh1b1, Aldh1l1, Aldh2, Aldoa,
Ankrd13a, Ano1, Anxa11, Aoc1, Aph1a, App, Aqp4, Aqp8, Arf1, Arhgdia, Arhgef16, Arpc1b, Atp10b, Atp1a1, Atp1b1, Atp2a3, Atp5f1a, Atp5f1b, Atp5f1d, Atp5mc1, Atp5mf, Atp5mg, Atp5po, Atp6v0c, Atp9a,
B3galt5, B3gnt5, B3gnt7, Bag6, Bsg, Btg2, Nhsl3, Ca4, Calm3, Cant1, Capn13, Cd74, Cd82, Cdc42bpg, Cdh1, Cdhr5, Cdx1, Cdx2, Cela1, Celsr1, Cenpb, Cep170b, Cep85, Ces2e, Cgn,
Chchd10, Chd9, Chmp1a, Chmp4b, Ckmt1, Clcn2, Cldn3, Cldn7, Cldn8, Clic1, Clic5, Clstn1, Cluh, Cnnm4, Cnot12, Cope, Coro1b, Cox4i1, Cox6a1, Cox6b1, Cox6c, Cox7a2l, Cox7c, Creb3l1, Crip1,
Cs, Csnk1g2, Ctbp1, Ctdsp2, Ctnna1, Ctsd, Ctss, Cttn, Cyc1, Cyp2d34, Cystm1, Nopchap1, Dab2ip, Dbnl, Dctn1, Ddr1, Dmbt1, Dnm2, Dok4, Dpep1, Dsp, Duox2, Dync1h1, Ech1, Edf1,
Eef2, Efhd2, Ehmt2, Eif4b, Eif4g1, Eif4h, Eif5a, Eif6, Elf3, Eno1, Eno3, Epcam, Epn1, Eps8l2, Eps8l3, Erbb2, Erbb3, Esrra, Ethe1, Ezr, Fads2, Fam234a, Fam3d, Fasn, Fau,
Fcgbp, Fkbp4, Fkbp8, Flii, Fos, Fosl2, Ftl1, Fut2, Gale, Galnt10, Gapdh, Gas6, Gbp2, Ggh, Gm10275, Gm12918, Gm15459, GM15662, Rpl35rt, Gm29216, Gm8730, Gm9625, Gna11, Gnas, Gnb2,
Gne, Gpa33, Gpx1, Gsdmc2, Gsdmc3, Gsdmc4, Gsdmcl2, Gsdmd, Gsn, Gtpbp2, Guca2a, H1f2, H2-Aa, H2-Ab1, H2-D1, H2-DMb1, H2-Eb1, H2-K1, H2-T23, Hadh, Hao2, Hgfac, Hid1, Hint1, Hk1,
Hk2, Hnf4a, Hoxb13, Hsd11b2, Hspa8, Hyou1, Id1, Ifi27l2b, Ifit1bl1, Igha, Igsf9, Il17rc, Ildr1, Insl5, Irf1, Irf7, Itga3, Itgb4, Itln1, Itm2b, Itpk1, Itpr3, Ivns1abp, Jpt1, Jup,
Kif1c, Klc4, Klf3, Klf4, Klf5, Klk1, Krt18, Krt19, Krt8, Lad1, Lamb3, Lars2, Lasp1, Ldha, Ldlr, Lgals3, Lgals4, Lhfpl2, Limk2, Llgl2, Lman2, Lmna, Lrp10, Lsr, Ly6g,
Lypd8, Mapk13, Mapk3, Mark2, Mdh2, Tmt1a, Mgat4b, Mgst3, Misp, Mknk2, Mlf2, Mlph, Mrpl12, mt-Nd5, Muc13, Mvp, Mxd1, Myh14, Myh9, Myl12b, Myl6, Myo15b, Myo18a, Myo1a, Myo1d,
Naga, Nans, Ndrg2, Ndufa13, Ndufv1, Net1, Neu1, Nfe2l1, Nherf1, Nlrp6, Nop53, Nos2, Ca2, Nucb1, Oaz1, Ogdh, Paqr4, Pck1, Pcx, Pdzk1ip1, Pfkl, Pfn1, Pglyrp1, Phgr1, Gpi1,
Pigr, Pigt, Pkm, Pla2g2f, Plac8, Plcb3, Plec, Plekha6, Plekhb2, Plpp2, Plxnb2, Ppard, Ppp1r1b, Ppp2r1a, Prdx5, Prdx6, Prr13, Prr15l, Prrc2a, Prss30, Prss32, Psap, Psmb10, Psmb8, Ptbp1,
Ptms, Ptprf, Pttg1ip, Pxn, R3hdm4, Rab25, Rab3d, Rab5c, Rack1, Rapgefl1, Rhob, Rnasel, Rnaset2b, Rpl10, Rpl10a, Rpl11, Rpl12, Rpl13, Rpl13a, Rpl14, Rpl15, Rpl18, Rpl18a, Rpl19, Rpl23a,
Rpl26, Rpl28, Rpl28-ps1, Rpl29, Rpl3-ps1, Rpl32, Rpl34, Rpl35, Rpl36, Rpl37a, Rpl37rt, Rpl4, Rpl41, Rpl6, Rpl7a, Rpl8, Rpl9, Rplp0, Rplp1, Rplp2, Rps10, Rps12-ps3, Rps13, Rps14, Rps15,
Rps16, Rps17, Rps18, Rps19, Rps2, Rps20, Rps21, Rps26, Rps28, Rps29, Rps3, Rps5, Rps6, Rps6ka1, Rps7, Rps8, Rps9, Rpsa, Rrbp1, S100a16, S100a6, S100g, Saa1, Sack1e, Sack1h,
Samhd1, Sbno2, Scd2, Scnn1a, Sdc1, Sdha, Sdhb, Sdhd, Sec61a1, Selenbp1, Selenop, Sema4a, Sema4g, Serf2, Serinc2, Sfn, Shisa5, Shroom3, Sipa1l3, Slc13a2, Slc25a10, Slc25a3, Slc25a39, Slc25a5, Slc26a3,
Slc36a1, Slc37a1, Slc37a2, Slc38a10, Slc44a4, Slc4a2, Slc6a8, Slpi, Smim24, Smpd3, Spink1, Spint2, Sprr2a1, Sprr2a2, Sprr2a3, Src, Srebf2, Srrm2, St14, St6galnac6, Stard10, Stat3, Stk25, Sycn, Syngr2,
Szrd1, Tagln2, Taldo1, Tap1, Tapbp, Tff3, Tgm3, Tjp3, Tkt, Tle5, Tm4sf20, Tmbim1, Tmbim6, Tmc4, Tmem94, Tpi1, Tpt1, Tpt1-ps3, Trak1, Trim16, Trp53i11, Trpm4, Trpm6, Tst, Tubb4b,
Txn2, Txnip, Uba52, Ubb, Ubc, Ube3b, Ucp2, Upp1, Uqcr10, Uqcr11, Uqcrc1, Uqcrq, Ush1c, Vasp, Vil1, Vipr1, Wars1, Wfdc2, Wwp2, Xbp1, Xdh, Zbtb7a, Zbtb7b, Zg16
